# Asaraldehyde

Organism: Homo sapiens
Source: Enrichr library LINCS L1000 Chem Pert Consensus Sigs
Set type: genes differentially expressed after treatment with a drug or compound
Resource: https://maayanlab.cloud/sigcom-lincs/#/Download

Up-regulated or higher (247):
AASDHPPT ABI2 ACTA2 ADAM28 ADAMTS5 ADIRF ADK ADO ALOX5 AOC1 APOLD1 AQP4 ASPA ATP5F1C ATP5MG ATP6V1F B3GALNT1 BHLHE41 C3 C3AR1 CAAP1 CAMK2N1 CAPN6 CAV2 CCDC6
CCK CCL20 CCL5 CCNE2 CD14 CD53 CD58 CD69 CD74 CDC37L1 CEBPB CEP57 CGRRF1 CHAC1 CHRNA9 CLCA1 CLDN10 CLEC2B CNOT4 COG2 COL14A1 COMT CRYBG1 CSF1R CTSC
CXCL2 CXCR4 CYB5R4 CYP2J2 DAB2 DAPK1 DCLK1 DCUN1D4 DEFA5 DEFA6 DEFB1 DEPTOR DRG1 DSG2 DUSP11 DUSP22 EEF1E1 EFHD1 ENPP4 EPHA4 ETNK1 EVI2A EXOC5 EZR FABP5
FAIM FAM107A FAM171A1 FAR2 FBP1 FDX1 FGFR3 FGGY FKBP5 FRMD4A FXYD2 FZD7 G0S2 GALNT6 GATC GATM GCA GCHFR GNA13 GOLT1B GPR37 GREM1 GULP1 HMGN3 HNMT
HPCAL1 HTRA1 IDI1 IFT46 ITGA6 JCHAIN JPT2 KCNJ16 KLF2 KLRB1 LAGE3 LGALS1 LGALS2 LITAF LMBRD1 LMO3 LPAR1 LRRC17 LYN LYPD1 LYPLA1 MAB21L2 MAGEA1 MAGEA12 MAGEA3
MAGEA6 MAOB MAST4 MBOAT7 MCOLN1 METTL16 METTL5 MGAM MICALL1 MRPL15 MRPL40 MRPS33 MS4A4A MSMO1 MSR1 MYH11 MYLK NDP NDUFA3 NDUFAF4 NDUFB2 NFU1 NNMT NOSIP NR2F2
NRIP3 NUSAP1 OLFM4 OLR1 OXCT1 PCSK6 PHLDA1 PI3 PIGP PIGR PLBD1 PLGRKT PLN PLPP3 PLPPR4 PLS1 PMP22 PNKP PNO1 PODXL POSTN PPA1 PROM1 PTER PTX3
RAB21 RANBP6 RAPGEF5 RASGRP1 RCN2 RDX REEP5 REG1B RHOB RNASE1 RNASE6 RPL36 RPP30 RPS4Y1 RPS6KA2 RSL24D1 S100A10 S100A7 S100A9 SAR1B SATB1 SCARB2 SCD5 SERPINA1 SESN1
SFTPB SHB SKP1 SLC17A3 SLC3A1 SLC6A14 SMAGP SNAP25 SNRPG SPATS2L SPINK1 SPINK4 SPINT1 SPP1 ST18 STC1 STC2 SURF1 TBXA2R TCN1 TCTA TFDP1 TFF3 TFPI THBS2
TIMM8B TKTL1 TLR4 TMEM176A TMEM176B TMEM38B TNFAIP6 TOX TPRKB TRIM32 TSPAN6 TSPAN8 TSPYL5 TYROBP UBE2E3 UCHL1 UCP2 UFD1 VSIG4 YBX3 ZG16 ZNF22

Down-regulated or lower (244):
ABCA1, ABCC5, ABLIM1, ACADVL, ACSL1, ADM, AHNAK2, AKAP8, AKR1B10, AKR1C2, AKR1C3, ALAS2, ALDH3A1, ALDH3A2, ANKRD11, AOX1, APBA2, APOC1, APOD, APOH, ARG2, ARGLU1, ARHGAP29, ARHGEF4, ARID4B,
ATP2A2, ATP6V1D, AURKB, AZGP1, BASP1, BLVRB, BPGM, CA11, CA2, CALML5, CAMSAP2, CCL19, CCL2, CCN1, CCN2, CCT6A, CDC34, CDK5RAP3, CDR2L, CENPF, CHMP3, CHST12, CLIP2, CMTR1, CPT1A,
CRABP2, CSAD, CTTN, CUX1, CXCL13, CYP1B1, DAPP1, DCAF8, DCT, DDB2, DMXL2, DNM1L, DSC3, DST, ECM1, EDEM1, EFHC1, EFNA1, EIF4H, ELP1, ENO2, FADS2, FBN2, FGB, FGG,
FILIP1L, FKBP1B, FOXO1, GCLC, GDF15, GJA1, GLS, GLUL, GNAI1, GNG11, GOLGA4, GOLGA8A, GPATCH8, GPNMB, GRIA2, GSTP1, GTPBP2, HBB, HNRNPA1, HOPX, HSP90B1, HSPA6, HSPB1, IFRD1, IGF2BP3,
IKZF1, INAVA, INPP5A, IRS1, KEAP1, KHDC4, KLC1, KRT14, KRT5, KTN1, LAMA3, LAMB1, LEPR, LUC7L3, LXN, LYST, MAD1L1, MAP3K3, MARCKS, MELK, METRN, MFAP5, MLEC, MPPED2, MRC2,
NACC2, NCOA2, NDNF, NDRG1, NEK7, NFE2, NOTCH2NLA, NOX4, NPIPB3, NSG1, NTS, NUP85, P3H2, P4HB, PAEP, PAFAH1B1, PALMD, PANK2, PAPOLA, PAXBP1, PBXIP1, PCDH9, PCNA, PDLIM2, PDZD8,
PEG10, PF4, PFKM, PIM1, PIR, PKD1, PKD2, PLA2G2A, PLAC8, PLSCR3, PPBP, PPFIA1, PPFIBP2, PRAME, PRKAR1A, PRKCA, PTCH1, PTK2, PUF60, RAB4A, RAB7A, RCBTB1, REV1, RNPEP, RPL10,
RSRP1, RUFY2, SCGB2A1, SCRIB, SEC16A, SEC24C, SEC61G, SELENBP1, SEMA3C, SERPINE2, SFRP1, SFRP4, SLC19A2, SLC23A2, SLC25A37, SLC2A1, SLC39A14, SLC39A6, SLC4A1, SLC6A15, SLPI, SMARCA1, SNCA, SPEN, SRRM2,
SRSF11, ST3GAL6, STK10, STK26, TALDO1, TARBP1, TARP, TAX1BP1, TCEA2, TCERG1, TDO2, TENT5A, TFPI2, TFR2, TGFBI, TIMELESS, TIMP4, TLK2, TMEM131, TNFRSF10B, TOP2B, TRIM2, TWIST1, TYR, TYRP1,
UBA1, UPF3B, USP12, USP48, UTP14A, VEGFA, VGLL4, WIPI1, WNK1, XAF1, XK, ZBED2, ZC3H11A, ZMIZ1, ZNF160, ZNF318, ZNF395, ZNF516, ZZEF1
